Organism: Homo sapiens
Source: CM4AI KOLF21J CRISPRi Gene Perturbation Atlas, Harmonizome

Up-regulated genes (241):
CFAP99, ALDH8A1, SOX10, FCN3, GTSF1, PCDHA5, WFDC8, VWF, CCNA1, LYL1, SHISA3, CCR9, SERPINA6, ASPA, STAMBPL1, PROB1, ACTR3C, HBG2, CPLX4, PHYHIPL, OLIG1, PLBD2, SUN3, CYBB, CPLX1,
FOXO1, TMEM191C, ARHGAP40, UTRN, HMX2, CD1D, CSNK1G3, KCNQ1, TMSB15B, LBHD1, NEURL3, CPXM1, DCDC1, CLEC4C, C1orf162, P2RY13, MYO1A, PRAM1, LRRC3C, INTS2, GUCA1A, CHRNA1, KLHL27, SLC26A8, NKX3-1,
TTC36, CLRN2, SSC5D, SERPINA5, LDB3, KRT80, SLC25A34, FBXO39, NOBOX, MMEL1, CLNK, ZNF436, DCAF11, IRAG2, EBI3, UTP20, SLC4A1, ATP11A, ULBP1, MAT2B, NGB, SLC6A18, GABRD, PLK5, UPF1,
PVRIG, LIX1, C22orf42, MSMP, SACK1A, PCDH20, GSTCD, ZNF658, SLC15A5, PADI1, RASL11A, MCHR2, SLC25A29, CATSPERZ, ADH1A, B3GALT2, SP140, IL15RA, ATP13A4, SIAH3, THAP9, TSPAN19, BCO1, GALNT17, RIMS4,
BCL11A, DNAAF1, MYH13, ZAR1, RNF17, NCR1, NPIPA7, SAMD11, USH1G, MAPK3, TPSB2, SHLD2, GIP, NDST4, XKR3, PDGFA, ANKRD16, TMC2, PDZRN4, TIMM44, CLDN5, APOBEC3H, OTOA, LAMB4, TGM2,
CIMAP1D, TG, SMIM41, UQCRC2, ACSBG2, CLEC9A, RGPD3, TP53TG5, HGF, FOLR1, MYOM3, TPSG1, PABPC1L2B, OOSP1, FBXL22, RGPD4, GOLGA6B, TUBA8, KCNE3, STXBP1, SNX27, TGFB2, HDGFL3, SLCO1B1, PPP1R8,
RD3, ILKAP, VCX, ARSL, CFAP53, CSDC2, CXCL3, GPAT3, CD300E, TRIM17, DEFB109B, MAMLD1, PRDM7, RHAG, DHH, LBH, DPF3, LKAAEAR1, TAF7L, PITX2, IHO1, GSC, YWHAH, MATN1, CNDP1,
PPM1H, DMP1, PHACTR3, AKIRIN2, ATP13A5, PPM1B, ZFP92, MYH3, SF3B6, METRNL, PGAM4, FSTL3, MAFB, H3-7, PLPPR4, IL11, MCM9, ZNF789, PGM5, CLCNKB, ATP5MGL, CDC20B, POU2F3, GSTM2, ZFP3,
KLHL1, PCDHGB5, IFT52, COX7B, PNOC, TIGD3, TMEM176A, TTF2, AKR7L, GOLGA6D, RPL37, RPAP1, AIDA, GRAPL, ASIC3, WDR3, RHOU, CENPH, RHOA, SPDEF, MTHFS, PRIM1, NIPA2, GYPA, PCDHGB4,
CDH11, PLOD1, GET4, SLC30A2, RIPPLY2, PAQR6, HLA-DMB, FPR3, NXPE4, TSHZ1, KIAA0040, PCM1, TWIST1, DGAT2, ZEB2, TEX19

Silenced gene: BIN1
